Gene list: CRCGN013_HEPG2_24H:F10
Species: Homo sapiens
Database: Harmonizome dataset Carcinogenome Chemical Perturbation Carcinogenicity Signatures
Description: DMSO perturbation at 24 h in HEPG2 (Carcinogenome)
Set type: small molecule perturbation
Association: gene-small molecule perturbation associations by differential expression of gene following small molecule perturbation
Measurement: gene expression by L1000 assay

Increased expression (29):
- PPARG (peroxisome proliferator activated receptor gamma)
- GPER1 (G protein-coupled estrogen receptor 1)
- NUDT9 (nudix hydrolase 9)
- GSTZ1 (glutathione S-transferase zeta 1)
- HERC6 (HECT and RLD domain containing E3 ubiquitin protein ligase family member 6)
- SSBP2 (single stranded DNA binding protein 2)
- LCN2 (lipocalin 2)
- ADO (2-aminoethanethiol dioxygenase)
- IKZF1 (IKAROS family zinc finger 1)
- TBP (TATA-box binding protein)
- MCM3 (minichromosome maintenance complex component 3)
- UBQLN2 (ubiquilin 2)
- PACSIN3 (protein kinase C and casein kinase substrate in neurons 3)
- PHKA1 (phosphorylase kinase regulatory subunit alpha 1)
- JADE2 (jade family PHD finger 2)
- INTS3 (integrator complex subunit 3)
- E2F2 (E2F transcription factor 2)
- MAP7 (microtubule associated protein 7)
- HSPA1A (heat shock protein family A (Hsp70) member 1A)
- CEBPZ (CCAAT enhancer binding protein zeta)
- MYLK (myosin light chain kinase)
- SRC (SRC proto-oncogene, non-receptor tyrosine kinase)
- NDN (necdin, MAGE family member)
- CHN1 (chimerin 1)
- GATA3 (GATA binding protein 3)
- TXNL4B (thioredoxin like 4B)
- CARMIL1 (capping protein regulator and myosin 1 linker 1)
- CSF2 (colony stimulating factor 2)
- CEP57 (centrosomal protein 57)

Decreased expression (26):
- SLC35F2 (solute carrier family 35 member F2)
- HSPB1 (heat shock protein family B (small) member 1)
- VDAC1 (voltage dependent anion channel 1)
- CCNB1 (cyclin B1)
- DHRS7 (dehydrogenase/reductase 7)
- PCNA (proliferating cell nuclear antigen)
- HMGCS1 (3-hydroxy-3-methylglutaryl-CoA synthase 1)
- EGF (epidermal growth factor)
- ADI1 (acireductone dioxygenase 1)
- DUSP11 (dual specificity phosphatase 11)
- TARBP1 (tRNA guanosine 2 -O-methyltransferase TARBP1)
- KDM3A (lysine demethylase 3A)
- IARS2 (isoleucyl-tRNA synthetase 2, mitochondrial)
- FBXL12 (F-box and leucine rich repeat protein 12)
- SCAND1 (SCAN domain containing 1)
- RPS5 (ribosomal protein S5)
- PCK2 (phosphoenolpyruvate carboxykinase 2, mitochondrial)
- ACTR10 (actin related protein 10)
- USP6NL (USP6 N-terminal like)
- HLA-DMA (major histocompatibility complex, class II, DM alpha)
- PLEKHJ1 (pleckstrin homology domain containing J1)
- ABHD17A (abhydrolase domain containing 17A, depalmitoylase)
- GNAS (GNAS complex locus)
- HSD17B11 (hydroxysteroid 17-beta dehydrogenase 11)
- ST6GALNAC2 (ST6 N-acetylgalactosaminide alpha-2,6-sialyltransferase 2)
- ALS2CL (ALS2 C-terminal like)
